Organism: Homo sapiens
Source: Harmonizome dataset GEO Signatures of Differentially Expressed Genes for Viral Infections
Set type: virus perturbation
Association: gene-virus associations by differential expression of gene following viral infection
Measurement: gene expression by microarray

Increased expression (300):
CCR7, USP30-AS1, MAPK8IP2, LOC114224, CAGE1, ZBP1, FAM161A, SPTBN4, CARINH, IFIT2, MX2, HBEGF, NCOA7, KLHDC7B, GBP4, CXCL11, UBD, LOC149351, IQUB, CIB4, GBP3, LOC100507140, IDO1, CASZ1, LEAP2,
SLC1A1, LOC100506548, KRT83, CSAG2, CMKLR1, RYR1, LAMP3, SLC12A3, CBFB, IL16, ADM, TMEM140, IFNB1, TNFSF10, CD69, EDN1, EXOC3L1, LAG3, MMP9, HLA-F, VEGFC, CCL5, DEAF1, OAS2, FGF18,
FOS, MDFI, KLRA1P, RBM43, IFI27, C20orf173, ASB14, IFIT5, PMP2, SLC17A8, CCL23, RASGRP3, BST2, CFAP53, TRIM14, HCP5, FBXO6, YTHDC1, DTX3L, CSAG1, RIPK2, LGALS9, MMP25, KLRC2, USP18,
MYL12A, RPP38-DT, CCR8, PIK3AP1, HMGA2, SAA2, CFHR4, GRPEL2, NUAK2, NR4A2, APOL3, LRRC72, UBE2L6, IFI35, CX3CL1, EPSTI1, POM121L8P, POTED, ACTG2, SRSF7, PLEKHA4, CD38, GBP2, USP41P, CD274,
TEX14, CXCL10, RTP4, NGLY1, CARD17P, TOMM7, HLA-DMB, NFASC, SPMAP1, TRANK1, KCNQ1OT1, MIS12, CD82, RELA, BCL2L14, ZC3H12C, APOL6, SAMD9, HLA-DOB, TOB1, CCND1, MT1E, FAP, APOL1, CTRL,
MAST4, FGD6, MRPL33, OAS1, BATF2, MB21D2, ATF3, BAZ1A, FRMD6, PARP12, TLR3, SLC1A3, IRF2, RGS16, TGM2, CEACAM1, SELPLG, XAF1, GNB4, MAFF, ETV7, ISG15, BTG3, LOC100131170, OASL,
SFTPB, ZNF831, HSPB9, KRT222, SAG, DNAH12, IGLV6-57, IL18RAP, SLIRP-OT1, PLB1, TOR1AIP1, CLVS1, LINC00528, TNF, TRIM22, DDX60L, URB1, IFI6, NPPB, TDRD7, DDR2, UBE2G2, CSF2, RSAD2, RRP7BP,
PHF11, MT1B, CFH, HSH2D, SP140L, IHO1, PSME2, DUSP8, OAS3, FGF22, HLA-A, RFPL1, ZFPM1, ZNF473CR, CASP1, CCDC62, PCGF5, IFIT1, TMPRSS11B, KRT36, KRT78, FSIP2, MYCBP2, FAM120AOS, CSF3,
CD164, SERTAD4-AS1, DPEP1, TMEM119, STAT1, CATSPERD, KHDC4, SOST, RBM11, HLA-B, MIDN, NAPSB, OVOL1, MSH4, EIF4A2, SACK1E, HLA-DOA, TPTE2P2, CFB, YEATS2, TNNT2, MUCL3, HERC6, PDGFRL, ARL5B,
C1R, SERPING1, IRF1, ACSM2B, ZCCHC8, HLA-DPA1, RPRML, LGALS9C, COL16A1, LOC153546, POM121L4P, EPM2A, ZNF844, TMEM229A, IFI44, FCN2, LRRC15, SLC35G3, CREB5, SRMS, GIMAP8, RGS11, RGS2, HLA-E, MXD1,
LGMN, POTEM, DYNLT1, LOC153811, ZNF551, KIAA1143, MAK, ZNF34, TMEM89, C11orf21, TAC3, PVR, NPB, FOXA1, OPCML, HLA-DRB5, IKZF3, PARP14, ULBP1, GFRA2, IFIT3, KRT6A, PYGM, SNHG7, PSMB9,
LOC100506473, HES1, DHX34, IFNG, LIFR, CUL5, FOXQ1, MSX2P1, STARD5, MAFG, SPEM1, P2RX7, SLC22A9, CLEC4C, LAP3, LAT2, DRC7, GSTT4, ENDOD1, CRB1, ADRB2, PHLDB2, RNF17, RRAD, ZCCHC2

Decreased expression (300):
TRPC1, CLN8, TMEM230, ARHGEF10L, RAB27A, TGOLN2, FUT9, CEP70, SPINT1, RILPL2, RASSF4, EMC1, TRIM2, PTPN11, RABL6, PDGFRB, CASC3, ACO1, EYA1, EIF4EBP2, AQP1, CAB39L, IFT70A, ZNF143, SAXO6,
GMCL1, FAT1, FBXO32, TLCD4, GORASP2, TNFRSF1A, DSEL, DDX46, ROBO1, UROS, PAAF1, OTUD3, KATNAL2, NUDT4, PIGT, SBNO1, ATP8B3, GLP2R, LRRN1, MYB, ROPN1B, IKZF2, TANC1, ATP1B1, MRAS,
SSR1, OLFML2A, BLTP1, RHOA, UTRN, ZHX3, FAM114A1, EFHC1, GLG1, EPB41L4B, TSEN2, DNAH1, MBTPS1, DDX6, ART1, UBE2K, TARBP1, ASPM, MAN1A2, KLK7, MTHFR, RBL2, SALL2, RDH12, SYT14,
GPR155, PARVA, ATP7A, RASGEF1A, TBC1D24, VPS35, PLEKHS1, DOC2A, GORASP1, KLHL12, GLIS3, GHR, TENM1, TMEM187, SLC10A2, SLCO4C1, DDX17, CSTA, MTA3, PEX13, PCDHB10, MYO6, RAB11FIP5, SEMA3E, HEATR5A,
PHIP, ZC4H2, ERLIN2, SELENOI, FIRRM, LOC400756, PRO1082, TAF1C, MCM6, GOLPH3L, ARID5B, RIMKLA, NECAB1, CREBL2, NIPAL3, PCYOX1, SORBS2, EDA, ATP2B4, GUSBP4, FAM95B1, ZDHHC2, CDS2, ID1, PAFAH1B1,
MSH6, RALGAPA2, MLEC, ATP7B, ZBED3, ANKRD54, GPR161, PTPN9, RASA4, COPB2, ABCB7, FAM171B, QRICH1, SPEG, SLC34A2, MYH15, ZBTB44, FASTKD1, MBNL2, SLC25A26, GGCT, KATNAL1, SETD7, NIN, PCNA,
CEP126, MRPL43, MARCHF1, GLS, NCOA3, ASXL2, TNRC6B, GNA13, IQCH-AS1, LTO1, RFX7, DKFZP564C152, PHTF2, FLVCR2, INPP5F, NAV1, SLC36A1, MCTP2, FAM41C, PACS2, SYNM, MRPL45, PSTK, ZMYND11, PDE4B,
MBNL3, SPICE1, GPRASP2, RNF7, NDP, PRAME, YY1, BCKDHB, ARHGAP9, RPL3, PPP2R5C, CLSTN1, PIK3C2G, TRDMT1, ZDHHC7, ZNF33A, COPG2, LMBR1, CPNE1, DGKI, RANBP3, SHANK2, ZNF682, CBX7, EIF4H,
ATP6V0D2, FLJ12825, NEO1, CAV1, MDFIC, DEPDC5, GCSH, C2CD2, CEP41, CACYBP, ZMYM2, MAGED4B, XKR6, WDR90, SMAD2, INPP5E, PRR15L, SMIM3, TUBB3, IFT88, KIF13B, TBC1D12, PTCD3, FBXO9, DPY19L4,
MXD4, MOB1B, CLSTN2, RMND5A, TRAK2, SPIN4, OIP5-AS1, ZDHHC20, FOXN3, YWHAQ, PSMD11, ABHD2, TBC1D14, SCN9A, LNPK, RAPGEF1, DENND6A, SCYL2, AGAP1, SLC16A7, ISCA1, HELLS, ADGRF1, MAGT1, LOC642852,
LOC341056, TANC2, CEP112, MRPL51, CDCA7, PBX1, PPP2R5A, RBPJ, CTNND1, MORC2, NFIA, SESN3, MITF, LOC401320, NMUR1, ZFYVE16, MPHOSPH8, DSTN, ADGRA3, ATP2A2, SPIN2B, SBF2, EFCAB6, TCF19, LOC440434,
ZMAT3, RASSF8, UGT2B7, GALNT2, SEC63, HOOK3, SLC4A7, TRIM68, UCHL1, WIPI1, PLAG1, MEGF8, CDC14B, EFCAB10, AOPEP, AMOT, ATOSA, COG5, NHSL3, SERPINB6, MAPRE1, TTC39A, MARK1, AADAT, TFDP2

Gene list: A-CA-04-2009(H1N1)_18Hour_None_GSE37571
Study: GSE37571
Link: http://www.ncbi.nlm.nih.gov/geo/query/acc.cgi?acc=GSE37571
